digoxigenin-3060
Homo sapiens, Harmonizome dataset CMAP Signatures of Differentially Expressed Genes for Small Molecules

Set type: small molecule perturbation
Association: gene-small molecule associations by differential expression of gene following small molecule perturbation
Measurement: gene expression by microarray

Increased expression (99):
NR4A3, PPM1E, PPP1R15A, SGCD, PMAIP1, TNFAIP6, BTG2, UBAP1, CACNB4, HBEGF, GLP1R, CDKN2AIP, TNFAIP3, HNRNPD, HLA-F, NR4A2, VCPIP1, ESR1, FLCN, NUP188, EGR1, B9D2, PLAAT2, IGL, EIF1,
CPN2, AREG, ZNF335, TRIM38, CTNND2, ZNF528, H1-6, NFYA, THBS1, COPE, COL1A1, FOSB, SPSB1, GRM1, ID3, PKP3, PTX3, THSD7A, RSRC2, GJA8, SERHL2, ZBTB40, RUNX1, AVL9, NFKBIA,
ATF7IP, ARK2N, ALDH1L1, FZD10, NFKB2, RHBG, APC2, GRIA3, TXNIP, IL6ST, COLQ, BIRC3, OVGP1, EYA3, SLCO1A2, CDC14B, EPYC, FOS, C3AR1, IMPG2, ERO1B, H4C3, KRT10, HLA-DOA, PDE4B,
BTBD7, TBX5, RBM4, AMACR, CREM, HLA-DRA, BTBD18, RND1, SPRY4, PPP1R3A, MICOS10P1, DOK4, CLCA1, SMC4, CDH10, REL, NFKBIB, PAX8, IL24, C21orf91, PRELID3A, NUP58, PGGHG, RELB

Decreased expression (99):
- ADAT1 (adenosine deaminase tRNA specific 1)
- ADM (adrenomedullin)
- ASB13 (ankyrin repeat and SOCS box containing 13)
- CBFA2T3 (CBFA2/RUNX1 partner transcriptional co-repressor 3)
- CBR1 (carbonyl reductase 1)
- CBR4 (carbonyl reductase 4)
- CCNE2 (cyclin E2)
- CD69 (CD69 molecule)
- CDC7 (cell division cycle 7)
- CEBPA (CCAAT enhancer binding protein alpha)
- CEBPE (CCAAT enhancer binding protein epsilon)
- CEL (carboxyl ester lipase)
- CHST10 (carbohydrate sulfotransferase 10)
- COA7 (cytochrome c oxidase assembly factor 7)
- CRYBB2P1 (crystallin beta B2 pseudogene 1)
- CWF19L1 (CWF19 like cell cycle control factor 1)
- DDIT4 (DNA damage inducible transcript 4)
- DET1 (DET1 partner of COP1 E3 ubiquitin ligase)
- FANCF (FA complementation group F)
- FANCL (FA complementation group L)
- FPGT (fucose-1-phosphate guanylyltransferase)
- GEMIN4 (gem nuclear organelle associated protein 4)
- GPALPP1 (GPALPP motifs containing 1)
- HEATR3 (HEAT repeat containing 3)
- INAVA (innate immunity activator)
- INHBE (inhibin subunit beta E)
- INPP1 (inositol polyphosphate-1-phosphatase)
- JRKL (JRK like)
- KBTBD11 (kelch repeat and BTB domain containing 11)
- KCTD20 (potassium channel tetramerization domain containing 20)
- KEAP1 (kelch like ECH associated protein 1)
- KLF11 (KLF transcription factor 11)
- KRCC1 (lysine rich coiled-coil 1)
- LINC00339 (long independently transcribed non-coding RNA 339)
- LTB (lymphotoxin beta)
- MAT2A (methionine adenosyltransferase 2A)
- MKKS (MKKS centrosomal shuttling protein)
- MOCS2 (molybdenum cofactor synthesis 2)
- MORC2 (MORC family CW-type zinc finger 2)
- MRPL17 (mitochondrial ribosomal protein L17)
- MSRB1 (methionine sulfoxide reductase B1)
- MUTYH (mutY DNA glycosylase)
- MYC (MYC proto-oncogene, bHLH transcription factor)
- NAGK (N-acetylglucosamine kinase)
- NETO2 (neuropilin and tolloid like 2)
- NTHL1 (nth like DNA glycosylase 1)
- NTSR1 (neurotensin receptor 1)
- NUDT6 (nudix hydrolase 6)
- OXSM (3-oxoacyl-ACP synthase, mitochondrial)
- PAAF1 (proteasomal ATPase associated factor 1)
- PAGR1 (PAXIP1 associated glutamate rich protein 1)
- PALB2 (partner and localizer of BRCA2)
- PCYT2 (phosphate cytidylyltransferase 2, ethanolamine)
- PDZD7 (PDZ domain containing 7)
- PEX11B (peroxisomal biogenesis factor 11 beta)
- PEX12 (peroxisomal biogenesis factor 12)
- PJA1 (praja ring finger ubiquitin ligase 1)
- PLEKHO1 (pleckstrin homology domain containing O1)
- POGK (pogo transposable element derived with KRAB domain)
- POLR1E (RNA polymerase I subunit E)
- POP1 (POP1 ribonuclease P/MRP subunit)
- PRDM13 (PR/SET domain 13)
- PRIM1 (DNA primase subunit 1)
- PRR3 (proline rich 3)
- PTCD2 (pentatricopeptide repeat domain 2)
- PTPN4 (protein tyrosine phosphatase non-receptor type 4)
- PUS7L (pseudouridine synthase 7 like)
- RDH14 (retinol dehydrogenase 14)
- RHOBTB1 (Rho related BTB domain containing 1)
- RPP40 (ribonuclease P/MRP subunit p40)
- RSAD1 (radical S-adenosyl methionine domain containing 1)
- S100PBP (S100P binding protein)
- SCO2 (synthesis of cytochrome C oxidase 2)
- SCRN3 (secernin 3)
- SGMS1 (sphingomyelin synthase 1)
- SLITRK5 (SLIT and NTRK like family member 5)
- SOBP (sine oculis binding protein homolog)
- ST3GAL5 (ST3 beta-galactoside alpha-2,3-sialyltransferase 5)
- ST8SIA5 (ST8 alpha-N-acetyl-neuraminide alpha-2,8-sialyltransferase 5)
- STARD7 (StAR related lipid transfer domain containing 7)
- SYNE3 (spectrin repeat containing nuclear envelope family member 3)
- TEC (tec protein tyrosine kinase)
- TFB1M (transcription factor B1, mitochondrial)
- TGIF1 (TGFB induced factor homeobox 1)
- TGM5 (transglutaminase 5)
- TMEM177 (transmembrane protein 177)
- TMEM45A (transmembrane protein 45A)
- TRIB3 (tribbles pseudokinase 3)
- TSEN2 (tRNA splicing endonuclease subunit 2)
- WDR3 (WD repeat domain 3)
- WDR5B (WD repeat domain 5B)
- ZBED8 (zinc finger BED-type containing 8)
- ZNF141 (zinc finger protein 141)
- ZNF232 (zinc finger protein 232)
- ZNF248 (zinc finger protein 248)
- ZNF345 (zinc finger protein 345)
- ZNF529 (zinc finger protein 529)
- ZNF573 (zinc finger protein 573)
- ZNF7 (zinc finger protein 7)
